Organism: Homo sapiens
Source: Enrichr library LINCS L1000 Chem Pert
Set type: genes differentially expressed after treatment with a drug or compound
Resource: https://clue.io/

Up-regulated or higher (24):
- ABCA1 (ATP binding cassette subfamily A member 1)
- ADRA1A (adrenoceptor alpha 1A)
- AHNAK (AHNAK nucleoprotein)
- AQP1 (aquaporin 1 (Colton blood group))
- ASXL2 (ASXL transcriptional regulator 2)
- BBS4 (Bardet-Biedl syndrome 4)
- BBX (BBX high mobility group box domain containing)
- BNC2 (basonuclin zinc finger protein 2)
- CAPZA2 (capping actin protein of muscle Z-line subunit alpha 2)
- CAT (catalase)
- CDC40 (cell division cycle 40)
- CEP97 (centrosomal protein 97)
- CLINT1 (clathrin interactor 1)
- CRB1 (crumbs cell polarity complex component 1)
- DOCK9 (dedicator of cytokinesis 9)
- DUSP7 (dual specificity phosphatase 7)
- HEBP1 (heme binding protein 1)
- HLF (HLF transcription factor, PAR bZIP family member)
- HLTF (helicase like transcription factor)
- IFNA2 (interferon alpha 2)
- IL16 (interleukin 16)
- MROH9 (maestro heat like repeat family member 9)
- NMT1 (N-myristoyltransferase 1)
- PPP2R5A (protein phosphatase 2 regulatory subunit B'alpha)

Down-regulated or lower (31):
HUS1 NRG1 ABCF2 DAXX KCNN4 DENR ASB1 ATP1B1 NEU2 BTN3A1 HROB RABEPK DDR2 PTGER4 PRUNE1 HUNK NPAS2 RPN1 ATP2B1 GMDS RPAIN HDC CD7 DHRS2 LMX1B
PPWD1 XPNPEP2 FBXO9 KRT8P12 TFDP1 RADX

Gene set: CPC006 PC3 6H-gemcitabine-0.08
